YBX1 (DataSet_01_65)
Homo sapiens, KnockTF

Method: differential expression after knockdown or knockout of a transcription factor or cofactor; direction is not given

Most changed genes, in the source's order (500):
DDIT4, CBX6, KLK7, PNPLA6, HS3ST1, SLC7A5, PSAT1, SOX4, NFIX, KRT80, GCN1, SIRT4, SLC1A3, ZFP36L1, ULBP2, ZFP91, RGS2, TMEM158, SCNN1A, RPS23, SINHCAF, KLK6, TRAK2, DNAJB9, CBX1,
METRN, CYP1B1, DCP1A, EMP1, KISS1R, CCP110, ABLIM1, SLC3A2, TEF, SUMF2, STAM, TNFRSF10D, MALL, ITGA3, PHGDH, PABPC3, SYT1, SLC1A5, CBFB, H4C12, SAT1, STK39, TNP2, ALPP, AP1S3,
KCNN4, HMGB3, PI4K2B, GNE, SLC39A14, TFB2M, CDK2AP2, RAD23B, CDS1, PRKDC, XYLT2, ATP13A2, MKNK2, DACT1, TLK2, NSMCE2, CXCL8, IGF2BP2, STMN3, HSPB7, CALB2, ZBED2, CHUK, PDXK, CRABP2,
NUP210, TMED5, GPT2, NR2F1, ITGB5, NEK6, CFDP1, COL10A1, PPP3CB, PCP2, SLC7A1, SEPHS1, SFN, NTSR1, GNAI2, RXRA, LEMD2, ANKRD39, RNF43, PLXNB1, CLN5, HMOX1, CDH3, TFAP4, NFIB,
ASIC1, GCLM, KRT8, CA10, VSNL1, CASP2, ZMIZ2, NUDCD3, NT5E, FZD6, SYPL1, NRBP1, USP15, SLC44A2, ABCB10, LAD1, RNF38, SLC6A2, SLC25A10, UBTD1, KCTD9, MAPK9, RHOV, SUZ12, SLC22A11,
VEZF1, SNX3, HES1, LIMK1, PCGF2, TRIM25, RCN2, TRIM56, ERAL1, CA2, DMAP1, TSC22D1, CHIC2, FBXO8, VTI1B, TRAM2, DNASE2, IFNAR1, KIF21A, CABLES1, LSM12, CXCR6, SRRM2, PRELID1, ELAC2,
CCNDBP1, CSF1R, SBK1, MYO18A, SPOP, SPHAR, SLC35E1, E2F7, PYCR3, RPS27L, ERGIC1, WNT3, SOX9, KCNK1, BGLAP, KLRC3, TRIP13, NEDD4L, ALDOC, RNASEL, TCN1, TBL1X, NR0B2, ARHGDIG, MYB,
PABIR2, ZNF282, DCAKD, CD68, WDR44, EDN1, ABCB6, ZCCHC9, TIMP2, SLC25A46, BMP7, EFNB2, YPEL5, RGS5, CPXCR1, UBE2D4, KIFC1, THAP9, RAB5B, CARS1, CDKN1A, NUF2, FBXO22, TRIM8, SGTA,
ANLN, RSAD1, SMARCA4, LINC01011, SFXN1, NT5DC2, PLSCR1, POLD4, WSB2, IER3, TOM1, CTR9, KLF2, DAZAP2, PYGB, RB1CC1, PRRG1, CTSB, NIT2, ALDH1A3, FLJ46257, UBE2Q1, TINF2, PEX10, RAN,
ZBTB43, COLGALT1, FBXO30, MTM1, SCD, MLLT6, CCNA1, ANGPTL1, SCRN1, PCOLCE, TESC, LSM1, DPH3, S100A14, GATAD2A, TAX1BP1, ICAM5, PHF21A, MED12L, TMEM125, MRPL2, BTG2, THEM4, BAMBI, PPP3R1,
DLGAP2, HUWE1, PRRT3, PPP2R2C, SDK1, TMEM126B, PDPR, ABCC3, HLA-C, FGF11, ARL4D, TBK1, FCHO1, PCK2, CD52, NKD2, NSMAF, ARL9, SCLT1, ADCK2, BCL2L12, ACY1, RAB1B, MMP8, DXO,
PKN1, AP4B1, ADAM15, MTRF1L, TRIM73, SLK, TSC22D3, ZDHHC13, TOMM20, ECI2, ACOX2, TIAM1, PDE4B, H3C3, PNMT, KMT2A, MAP3K8, IREB2, TAPBP, VCL, KCTD20, FRS2, COL18A1, LYRM1, NSUN4,
FTH1, SLC5A6, RBM33, OXR1, BNIP3L, SLC71A3P, RAB17, SEC24D, ZNF549, FBXW11, VGF, PALS1, CHML, TSPYL4, PDLIM1, NLK, TEKT5, TCEA3, ELL3, EFNA4, DAXX, TFAP2A, ANKRD2, ATP5MC1, MRPS11,
STK4, SIRPA, CPA4, SCNN1G, CIP2A, RAB26, CHST7, DEGS1, LDB3, TYMS, PHTF2, SLC43A3, ZC3H8, DIRAS3, SSTR4, BCL9, ENPP7, TRIM37, PUS7L, PIP4P2, DUSP6, NEUROD6, WDFY2, TPCN1, CDH4,
KDELR2, LRRC20, ETF1, TEAD3, BTG3, SACM1L, TMEM165, PIM2, THRAP3, GZF1, SLC1A1, PEX3, ZNF592, OCEL1, TAF5, KRT18, SLC25A38, HEBP1, HIPK2, NCOA3, TAS1R2, GALR2, NR1H2, CUL5, EPHB4,
CBX7, XRCC5, SYT2, TTC1, LFNG, DSE, SMARCD2, ACP1, OSTF1, SSX2IP, EDEM2, PIM3, DNMT3L, SLC25A39, ZNF706, BCAT2, CMTM7, ARSG, SPAG7, TJP3, KLHL20, DEUP1, CALU, KATNAL1, GAS2L2,
SMC4, CCL3, SLC35G3, NOSTRIN, SLC39A13, MARF1, CHPF, NUDT17, ADGRL1, WDR72, TUBA4A, HSD17B2, CERS6, PTDSS1, FLNB, ENPP4, NFE2L1, PLEKHG4, BANK1, ID2, NDUFS1, LYSMD2, LCN12, PER1, CD320,
CCDC87, LRRC37B, REEP6, OTUB2, CYP4F3, SDC1, N4BP3, MOAP1, SPDL1, CFAP263, DNAJC1, DSCR9, STK38L, ADAR, GPRC5A, CRTAM, ACYP1, TMEM126A, EID2, SLC39A11, SGCE, SH3TC1, ARRB1, MYBPC1, SMAD4,
CXCL14, TRMT10A, SPATA41, DBP, METTL3, ADIPOR2, DAB1, PAX6, RPE65, IHH, RAP1B, GOT1, CENPU, S100A4, STC2, TNS1, ZNF211, UCP2, FNDC5, CABYR, PURB, RNASEH2A, ODC1, FASTKD1, FERD3L,
PDRG1, CFAP44, SEC23IP, TTLL12, PRR14, NUDT4, TRIM21, CUTC, PTPRG, B3GNT3, LCE5A, LMBR1, IGSF9B, MNAT1, ANKRD13A, RIDA, CPNE8, COG8, PAIP2, MTF1, ZFAND2A, RPUSD3, ADGRE2, EXTL3, ZNF701
